BRD-K63068307_ZSTK-474_HME1_3_h_3.33_um
Homo sapiens, Harmonizome dataset LINCS L1000 CMAP Signatures of Differentially Expressed Genes for Small Molecules

Set type: small molecule perturbation
Association: gene-small molecule associations by differential expression of gene following small molecule perturbation
Measurement: gene expression by L1000 assay

Increased expression (55):
- 1060P11.3
- ABLIM1 (actin binding LIM protein 1)
- ADH1B (alcohol dehydrogenase 1B (class I), beta polypeptide)
- ANXA1 (annexin A1)
- ARID4B (AT-rich interaction domain 4B)
- ARID5B (AT-rich interaction domain 5B)
- CBR3 (carbonyl reductase 3)
- CEBPD (CCAAT enhancer binding protein delta)
- CEP57 (centrosomal protein 57)
- CHIC2 (cysteine rich hydrophobic domain 2)
- CLCA1 (chloride channel accessory 1)
- CLEC2B (C-type lectin domain family 2 member B)
- DKK3 (dickkopf Wnt signaling pathway inhibitor 3)
- DUSP6 (dual specificity phosphatase 6)
- EFEMP1 (EGF-like fibulin extracellular matrix protein 1)
- EGR1 (early growth response 1)
- EPHA4 (EPH receptor A4)
- ETV1 (ETS variant transcription factor 1)
- FEZ2 (fasciculation and elongation protein zeta 2)
- FOXG1 (forkhead box G1)
- GCC2 (GRIP and coiled-coil domain containing 2)
- GDF15 (growth differentiation factor 15)
- GLUL (glutamate-ammonia ligase)
- GPNMB (glycoprotein nmb)
- GPR37 (G protein-coupled receptor 37)
- HAUS4 (HAUS augmin like complex subunit 4)
- HBB (hemoglobin subunit beta)
- HBP1 (HMG-box transcription factor 1)
- IDH2 (isocitrate dehydrogenase (NADP(+)) 2)
- IFITM1 (interferon induced transmembrane protein 1)
- IGL (immunoglobulin lambda locus)
- JCHAIN (joining chain of multimeric IgA and IgM)
- LANCL1 (LanC like glutathione S-transferase 1)
- MTUS1 (microtubule associated scaffold protein 1)
- NEFL (neurofilament light chain)
- NRGN (neurogranin)
- NTRK2 (neurotrophic receptor tyrosine kinase 2)
- NUPR1 (nuclear protein 1, transcriptional regulator)
- PIK3IP1 (phosphoinositide-3-kinase interacting protein 1)
- PRKCH (protein kinase C eta)
- RB1CC1 (RB1 inducible coiled-coil 1)
- RGS1 (regulator of G protein signaling 1)
- RGS2 (regulator of G protein signaling 2)
- RGS5 (regulator of G protein signaling 5)
- RTN1 (reticulon 1)
- SDCBP (syndecan binding protein)
- SELENOW (selenoprotein W)
- SLC12A2 (solute carrier family 12 member 2)
- SNAP25 (synaptosome associated protein 25)
- SYT1 (synaptotagmin 1)
- TAC1 (tachykinin precursor 1)
- TCIM (transcriptional and immune response regulator)
- TFPI (tissue factor pathway inhibitor)
- TFPI2 (tissue factor pathway inhibitor 2)
- TSC22D3 (TSC22 domain family member 3)

Decreased expression (40):
ANXA6, ARL4C, CCND1, CCND2, CDA, CDC25A, COL4A2, CRIP1, CYP4B1, DDIT4, DNAJC7, GAS1, HPGD, JMJD6, KAZN, KRT4, KRT5, LMO4, LOC100505650, MAMLD1, MAT2A, NOP16, PCSK1N, PDGFA, PI3,
PODXL, PRPF4, RRS1, SLC16A3, SLC20A1, SLC26A2, SLC27A2, SLC47A1, SPINT2, STUB1, TACSTD2, TFRC, TPM1, TRAPPC3, WFDC1
